Gene set: JAK1
Species: Homo sapiens
Database: Harmonizome dataset LINCS L1000 CMAP CRISPR Knockout Consensus Signatures
Description: Janus kinase 1. Janus kinase 1 (JAK1), is a member of a new class of protein-tyrosine kinases (PTK) characterized by the presence of a second phosphotransferase-related domain immediately N-terminal to the PTK domain. The second phosphotransferase domain bears all the hallmarks of a protein kinase, although its structure differs significantly from that of the PTK and threonine/serine kinase family members. JAK1 is a large, widely expressed membrane-associated phosphoprotein. JAK1 is involved in the interferon-alpha/beta and -gamma signal transduction pathways. The reciprocal interdependence between JAK1 and TYK2 activities in the interferon-alpha pathway, and between JAK1 and JAK2 in the interferon-gamma pathway, may reflect a requirement for these kinases in the correct assembly of interferon receptor complexes. These kinases couple cytokine ligand binding to tyrosine phosphorylation of various known signaling proteins and of a unique family of transcription factors termed the signal transducers and activators of transcription, or STATs. [provided by RefSeq, Jul 2008] (NCBI Entrez Gene Database, 3716)
Link: https://ncbi.nlm.nih.gov/gene/3716
Set type: gene perturbation
Association: gene-gene associations by differential expression of gene A following perturbation of gene B
Measurement: gene expression by L1000 assay

Increased expression (250):
SSBP2, SCGB2A1, EPCAM, TACSTD2, RGCC, KRT19, CYP1B1, MLF1, THBS2, MUC16, HSPA1A, IFI27, ESRP1, CLDN10, ACTA2, MAP7, XIC, ZNF165, HSPD1, ARHGEF3, PODXL, THBS1, BHLHE41, DAXX, SERPINA5,
AQP3, CYP4B1, HSP90AA1, CLIC5, DCN, PEG3, FXYD3, PELI1, CRABP2, EHF, SLPI, ADO, CXCL8, MFAP5, SYT1, SLC39A8, CSRP2, MAFB, PNMA8A, LMCD1, SPATS2L, COG7, MNAT1, AZIN1, C5AR1,
RARRES1, CCDC6, RRAGD, SLC2A3, SPON1, PTHLH, NOLC1, WT1, MEIS1, SH3YL1, AREG, AUTS2, SPRR3, AGPS, PAPSS2, EMX2, MYO1B, DDX11, EDNRA, EGR2, CXCL12, CAST, GAB2, MAP1LC3B, HOMER1,
DNAJA1, S100P, HSPH1, EGFL6, GNAS, SLC18A1, DEFB1, ZMAT3, OXA1L, RBMS1, IMPDH2, EIF6, CYP1A1, KLF6, DDX21, GDI2, MSLN, RIPK2, GRB7, QPRT, VCAN, AKAP12, ABCG2, HSPA2, IGF2BP2,
WFDC2, TPPP3, FXR1, KRT23, INHBA, AHSA1, ATP6V1C1, CALB1, ELF5, NME5, CYP27B1, DNAJC12, RAP1B, ASRGL1, LTBP2, ASAP2, LAMP3, ALDH5A1, PABPC4, CFAP20, ALCAM, PTBP3, GPRC5A, KRT5, NPY1R,
FAR2, EIF5, LAMP5, TSPAN3, TNFAIP3, KLK6, SLC12A1, MCL1, KLF4, NEU1, TREM1, NEBL, ENPEP, POSTN, OXTR, OAT, MSMB, BAMBI, MPDZ, TNNT1, TSPYL5, MEX3C, PABPC3, ANO1, CHST15,
ADD3, UBR5, ADAM10, ANXA1, IQCK, RET, CLDN7, CD14, GREB1, SAT1, TSPAN8, BBOX1, RPS26, ETNK1, NPM1, RNPS1, TSPAN1, WIPI1, EYA2, SFRP4, ATXN1, S100A10, CCT4, CCL14, CDKN1A,
PRNP, AHNAK, CARMIL1, FOLR1, SNHG32, IDI1, FGF1, PKP2, IL1RN, PMP2, MBD2, BPHL, GPR137B, KLHL24, PTEN, KRT14, NRBF2, CLDN8, LAMC2, ZDHHC11, OGA, PLLP, CCT2, AHR, ESR1,
RAB5A, DDB2, PCDH9, FMO1, CDC123, TANK, SLC27A2, CCN2, DAZAP2, ISLR, OSTF1, CMAHP, CNOT4, KIAA0040, HMGA2, MUC5B, CSTA, DOK5, AHCY, IER5, TUBB2B, HSP90B1, UBFD1, TCP1, UPK1B,
SCGB2A2, SORL1, B3GNT2, SF3B2, IK, TCN1, MAGEA3, ITM2C, BEX4, GABPB1, IL17RB, GAS1, PHIP, STAT3, GABRP, MAP9, EXOC5, CHGB, RAB1A, NMD3, COBL, FRMD4B, CSPG5, HMOX1, BPIFA1

Decreased expression (249):
CHAC1, DNAJA3, CXCL9, JCHAIN, P3H2, FSTL1, RPS4Y1, SLC6A8, TMEM158, CD320, GNA11, CAV1, PCP4, TPSAB1, IDO1, CSGALNACT1, DUOX2, NMU, OLFM4, PLOD2, TGFB1, SRC, ABCC3, GZMA, ALDH2,
LYZ, BSG, LDOC1, CHI3L1, CXCL11, EPHB2, PRDX2, PLA2G2A, ACADVL, RXRA, ID1, LTB, FASN, TMEM106C, SOCS1, PGGHG, PDZK1IP1, SDF4, REG1A, SLC38A1, IL2RB, GPX3, COL6A2, HS2ST1, EMP3,
CHKB, CD40, G6PD, OGFOD3, AKR1B10, SPOCK1, CXCL10, LGALS13, BMP2, TECR, KDM5D, NKG7, BMP4, SRGN, CD2, SLC39A14, MYBL1, HOPX, CCL5, LST1, HACL2, LOXL2, AKR7A3, GNG11, IL7R,
CAMKK2, BNIP3, HBD, BTBD2, ADAMDEC1, SDC1, GZMK, KLRB1, ALOX12, GJA1, CD8A, P4HB, NPY, FOXF1, POLR2D, XCL1, LMNB2, GNLY, CD69, NUCB1, SLCO4A1, CSF2RB, ABHD17A, CD38, GZMB,
MS4A1, COL9A2, SLC16A1, RTL8A, ITGAE, PLIN1, ABCC1, AKAP8, DCXR, DENND2B, ZEB1, CXCL13, PLVAP, CAMK1, TGM3, AURKB, UBE2M, SST, GZMH, DVL1, PMM2, RAPSN, SCAMP4, CHST2, CTSE,
GNG12, TMEM165, GBP1, NPTX1, POLR2L, SKIC2, LCK, ITGA8, MGRN1, LRP8, CITED2, PYGB, ACO1, GLS, PDLIM7, TGFBI, PRF1, PRDX4, ADAM9, CNPY3, EXT1, KLHDC3, GSAP, HSPB6, SUN1,
EHD2, HSPB1, CDC34, CHIC2, FHL1, SLC4A2, CD3D, DCHS1, AIM2, HHEX, SLC29A1, KRT1, TGFB1I1, RTL8C, IPO9, DEFA5, BIRC5, HSPG2, SLAMF7, TMX1, IKZF1, AXL, PFN1, REG3A, CDC42BPB,
CIDEC, BCAP31, TUBA4A, ECE1, MET, TNFAIP8, CASP10, KCNMB1, ORC1, TG, PLS3, PHACTR2, ASNS, NBL1, ITPR3, CD48, CLEC2B, SLC25A11, NSMF, CBR4, ATP6V0E2, DMPK, ABCD1, DCT, HMG20B,
POU2AF1, RERE, TST, MIOS, GPAA1, RBPMS, FBLN1, MMP2, TLCD3A, VCAM1, CCDC92, IKBKE, PFAS, POLR2E, IGFBP5, CDK11A, RANBP1, AKR7A2, CA9, ACTC1, DEFA6, CIDEA, CRCT1, ACP3, HGSNAT,
PKN2, CST7, EPHX2, PKIA, ZDHHC4, PAFAH1B1, KIF18B, CLIP3, SH3BGRL, PCGF3, SLC37A4, GKN1, HGH1, BCHE, EXOC7, GTF3C1, EIF2AK2, VTCN1, PIEZO1, CCNL2, IGFBP1, ABHD14A, EIF1AY, DES
